CPC006 HT29 24H-curcubitacin i-10.0
Homo sapiens, Enrichr library LINCS L1000 Chem Pert

Set type: genes differentially expressed after treatment with a drug or compound
Resource: https://clue.io/

Up-regulated or higher (216):
ASF1B, COL8A2, HNF4G, B4GALNT1, SH3BP5, PKP3, PRKAG2, PSMD9, CALU, AK2, EHMT1, CAPZA2, GP9, IRS4, ACTG1, BAP1, ADAM11, DNAI2, CFAP68, ANXA2P1, GABRB3, CST8, ADRA2A, MAPKAPK5-AS1, ARHGEF3,
CASP1, TCERG1, STIMATE, COL1A1, ADCY2, PUDP, ALDOB, CCR3, PCLAF, DCAF11, UBE2C, CRBN, C11ORF48, CDH3, CYP2W1, CREB1, MAIP1, CLN8, PTPRF, NPRL3, ADD1, HEMK1, CNTN1, NXT2, ADH5,
CD40, C6orf62, CBLL1, RAC2, CDHR1, CFH, PTK2B, RAD51C, DHPS, EPOR, CCDC144A, HSD17B11, SDHAF3, DPM2, RRP8, HEG1, ASB6, SMG7-AS1, DNMT3L, HLTF, CCDC106, HEBP1, AKR1B1, C2CD5, INPP5D,
DCTD, UNC93B1, CACNG4, CACNG5, PSME4, ASRGL1, CHRNA9, CMAS, COX16, PMM2, PLS1, FAM53C, FDFT1, PAX4, VWA7, HIC2, MVB12B, EZH1, ACACA, CDC40, FSCN1, LAP3, SLC27A3, FADS2, SYK,
CRCP, CSNK2A1, DNASE1L2, CHRNG, ANP32A, SPACA9, CNPY2, ARHGAP12, BARX1, ACOX1, CT62, ACAN, KIF5C, HEY1, HLF, CNTNAP2, APOB, IDUA, INTS3, FAM149B1, ADCYAP1, EOLA1, NFATC4, AKR1C2, CCR9,
AOPEP, HOMER2, ERAP1, SNCA, ESD, CAV2, PLCE1, COA4, CCKAR, EPB41L2, CCHCR1, ITPR1, PWP1, RUNX1, CENPI, ATP2B3, APOE, ELAVL1, DLEC1, GPR22, LOXL1, EDEM3, TFDP2, BTG3, CYP2E1,
CYB5A, CCL25, OR2B2, ACTL8, APOC4, IKBKE, EPN2, JUN, HNRNPM, ANKRD17, DCAF10, EPHA3, AIRIM, PPARG, SYNGR3, POLD4, JPT2, ATRAID, NOSIP, AVIL, ALDH1L1, MPC2, ARHGAP28, VAV3, CGGBP1,
CPD, SORBS3, C5, CTBP2, GPR37, EZH2, DDX18, APOOL, ACAP1, BTN3A3, ARHGEF15, CHRNA4, ATXN2L, HLA-DRB4, HMX1, HNRNPH2, CBL, HNRNPAB, TRIM13, CTBS, MPIG6B, AASS, PIGB, FBXL12, SPDL1,
GALNT3, SMC1A, ADRA2B, ATAD2, TSC22D3, REEP5, FN1, CZIB, AP2S1, CDC14A, DCAF6, ERLIN1, GCLC, LYRM1, CEP76, RFC2

Down-regulated or lower (207):
ATN1, CALM3, PLSCR1, CTNNA1, DEGS1, ARHGAP35, ABHD5, PPP2R5D, ZSCAN2, AGER, NRAS, GRB14, KIFBP, CDC16, ANK2, RPL39L, FOXK2, CYLC1, AMH, GRK3, FDPS, NIBAN1, CD1A, DCAKD, TXNL4B,
CREBBP, CLPP, ADCY1, DDB2, ALDH6A1, CDKN1A, CACNA1G, CRISP3, ACRV1, COL4A6, GUF1, HESX1, GAS7, CCNC, RAMP2, ARFGEF1, GNAO1, CRB1, ATXN7L1, CCT5, LRPAP1, ARHGAP26, TRAM2, BCAN, ALDH4A1,
NRSN2, BBLN, GPRC5B, DPF2, CCL22, CRK, CTTN, CENPQ, LRRC41, RETREG2, ANKRD13C-DT, BAHD1, PRKACB, AHCYL2, KCND2, GNAS, ZKSCAN4, BCL6, NOS3, AKTIP, RAB27A, ARNT, GABBR1, LSR, YRDC,
CLDN11, MTCL1, ADGRB3, ELAVL1, CSGALNACT2, STAT5B, CLEC5A, PRKACA, ASB1, EPM2A, FLJ11292, PSMG1, CCL18, JMJD6, DOCK9, ABCE1, CYP1A1, SUGCT, CACNA1I, CHST3, HAVCR1, BZW1, CDC25C, ATP6V0A2, CHERP,
LBR, ADGRE3, PLCB3, ALPL, LDAH, TOR1A, ADAM5, CES3, ABCC6, EPHA3, KIR2DS5, NRIP3, GABPB1-IT1, EED, CD1B, ARL1, COMMD8, CD320, GUK1, RETREG1, GAP43, SMYD3, BBS7, GABRG2, ERBB2,
FOLH1, CNOT4, NUP133, CACNG1, TP53BP1, H2AZ2, CALU, HIF1A, CDHR5, TRAPPC6A, FBXW4P1, DLGAP1, CHL1, C14orf93, SHC1, CNPY2, SACK1E, DHX32, ADAMTS2, CAPRIN2, TGFBR2, AGGF1, CYP2C9, ADCK2, CAPN3,
ADRB2, CDC25A, ZDHHC6, NR4A3, NENF, COPB2, EFCAB14, AJAP1, ATP8B4, BCAR3, ELAVL4, FXYD7, CRKL, TDRD3, CLIC3, ASGR1, ARPC3, PRR16, OXCT1, ALAD, ARL6IP4, ELOVL5, AURKA, ANPEP, IKBKE,
GOLGB1, CIAO3, CNTNAP1, KCNK15, COL5A1, LHCGR, C7, CAPN2, TIMM17B, CD164, ADK, ASTN1, ACTR5, PTPRC, NRP1, GARS1, GNPAT, ATP6V0A1, CCNK, BTF3, CDC14A, NCK2, GUCY1A2, ANKRD2, ADAMTS7,
WASF3, CHRNA4, NPRL2, PRMT8, LHFPL6, CACNG2, KIF14
